Organism: Homo sapiens
Source: Enrichr library L1000 Kinase and GPCR Perturbations
Set type: genes differentially expressed after knockdown, knockout, mutation or overexpression of the named gene
Resource: https://clue.io/

Up-regulated or higher (300):
FUT5, SLC7A7, MAML3, PTTG2, NPHP1, KCNK13, LINC00652, IFT122, EPHA5, CD207, TEX13B, PRO2964, CHD4, SLC16A10, ZNF391, LOC100093698, PICALM, MKNK1, TAF13, OCM2, NR1I3, CNTNAP3B, TNFSF4, PDHB, C5AR2,
OR7A10, LILRB5, THPO, ATG2B, MTMR14, STRN, SCUBE3, ADGRG3, PEX12, OR10J1, RHOD, VENTX, IPO7, MGRN1, CLSPN, LOC729164, SLC10A2, PGAP6, CNBP, ACVR1B, RTN4, APOL5, PRKACG, DIAPH3, CNOT7,
GABRA4, NRG1, RARB, PRMT5, TRMO, BFSP1, ATP4B, RPL13P5, PRKCE, ADAM29, TMEM186, SPRR1B, GNB3, ANKRD1, HRH4, OR2W1, PPBPP2, UBA6, BMERB1, IFNB1, OR6A2, PSMD9, OR7C1, GABRQ, UBTF,
CEBPZ, RGS12, DSCR4, MATR3, ADCY10, NSUN7, RHEB, CSHL1, E2F2, H4C4, PIK3R2, RNF126, CHEK2, HES1, ZNF614, CCT8, BPESC1, NXPH4, ORAI2, MARCHF5, TMSB4Y, KIFC1, POLR2B, SLC37A4, IKZF1,
ZPBP, DFFA, BMP3, KIF25, SLC27A6, EFNA2, ATXN3L, ADK, NGDN, CHRM2, RCVRN, IFNA14, DNAJC4, PDPR, PTH2R, BMP10, POLG2, EYA3, PHLDA2, GABRB1, ASCL3, MRPL58, TCFL5, FETUB, COA4,
KIAA1661, PRODH, GGA3, IGHG1, LYSET, AP1S1, NSDHL, TPMT, MOGS, HOXC6, ANKRD2, HOXB8, H4C1, SARDH, GRIK3, ABCC9, UBA3, TRMT5, PHIP, SH2B2, PPP4R4, TAAR2, SEC14L2, KCNA1, PSG7,
EDC4, GSTT1, AFTPH, ZNF43, ULK4, CHD2, STAU1, ZNF682, ILRUN, SLPI, PSG11, NR6A1, PRL, ERC1, EXOSC5, ERAL1, CLASP2, HCG4B, ADGRV1, GFM1, A4GNT, MTMR4, HTR4, ERCC4, PKD2L2,
GRID2, SRPK2, NOL8, CCDC87, IL17RA, HIF1A, TIMM17A, GARNL3, FAM114A2, LMO7, CCIN, OR2H1, PITPNM3, NOX3, OR11A1, VAV2, ZNF609, CEP135, OPRD1, PSG3, PCDH11X, NUP37, AAMP, OS9, KRTAP5-9,
LRRC42, WSB1, PRDM5, CSH2, ENTPD3, XAB2, PPRC1, MTMR10, GLE1, KCNJ10, C11orf58, RAD23A, ZNF549, RPP30, EML2, EPHA1, LOC100507164, RPL23, DAPK3, TEX41, DELEC1, FNDC11, FMNL1, CTNNAL1, RASGRF1,
PDE6B, PSMC5, MAX, TULP2, TM7SF3, NCK2, MED31, APP, OR2H2, OXCT2, OR2C1, CDON, MAP3K20, MLNR, ROPN1B, MCF2, CSH1, GJA9, ZNF701, KCNK15, HNRNPA3P1, PDHA2, B4GALT6, CFAP46, LUZP1,
BCL3, USP29, SLC28A2, IL1RAPL2, FRMD4B, PTPRB, INSL6, KIR2DS3, H2AC18, SRBD1, KIAA1654, COBL, MYO3A, GLYR1, SEMA3D, ASIC4, DLGAP2, SLC2A4, TAS2R3, NPAP1, SPAG11A, ARL14, LRRC40, OPRL1, ADCY9,
KRT35, RORC, VPS54, TIAL1, ZNF221, FKSG49, POU3F4, TSKS, SMAD5-AS1, CACNG5, TRPM6, AEN, XPO7, PSMF1, H3C12, MYC, POLR2J4, NUP188, CSN3, FBXW2, MRPL39, MYB, ATP5PF, MTHFS, CLEC4A

Down-regulated or lower (300):
PEG10, SH3BP1, AHSA1, GIT1, GPR173, PPP2R5A, DGUOK, RGCC, OSBP, PLEKHM1, LAX1, MCM7, MINDY2, GNA14, KIR2DS1, TBCD, RPS6, SFT2D2, REST, DYSF, PSRC1, AURKB, PPP2R3B, HGC6.3, RTN2,
TIE1, PTAFR, CDC25B, PXDN, EXT2, TFDP1, ALDOAP2, EDDM3A, ADH7, VIM, MPIG6B, CXCR3, UPK3B, FLAD1, COPB2, RPRD2, ZMYM5, CYP11B2, LOC100129361, TMEM144, LRP1, HTRA2, CNGB3, RNF2, SSH1,
LRP10, PSMB10, PNLIP, RNF128, ACTG2, GTF3C1, PURA, MGAT3, ITGA10, RPS28, SLCO1B3, PGK2, DNAJB12, GALNT1, SMG6, CYP11A1, RAB3A, ZNF512B, EEF1G, ADH6, FKBP4, RIPPLY3, IKZF4, CILK1, HYAL4,
SQSTM1, CDKN1C, WDHD1, KMT2A, TRBC2, NEUROG3, USP32, ATF7IP, RPL37, SCGB1D2, RTCA, KCNC2, LRRC14, CHRD, AZI2, BRMS1, CHD1L, CIAO3, SF3B3, MRPL49, NRF1, SLC19A2, ZNF358, PDHA1, EHMT1,
CCNT2, CNNM3, ZNF280A, PDE4A, ROBO1, SLC38A2, TUFM, SMPD1, RHPN1-AS1, ZNF257, MTF1, DENND1B, PRPSAP1, TNFSF10, SLC25A6, ZIC4, ATXN2L, LPP, STX18, SPG7, JOSD1, ZNF536, XIST, TMSB10, SPRY1,
LPAR6, PHLDB1, UCHL3, TRIM52, ATOSB, SGCE, CASKIN2, GPKOW, SEMA6D, CCNJ, TPI1, LOC730227, ERCC3, TTC28, ZDHHC7, DOLPP1, PGGT1B, C14orf93, POU6F1, SPTBN2, DCP1A, HDAC3, FABP2, TIMP1, LPA,
SLC38A1, SPATA31C2, ZC3H14, SORL1, ABCB9, DLG1, RMND5A, TEX11, HIC1, LPCAT4, TRIM2, CSAD, PLA2G4C, TMA16, PDGFRA, MFSD6, ABHD4, DNM1, HAUS4, S100PBP, RPL13, PARVA, RFX7, PSMB5, TAPBPL,
PLA2G4A, MFAP2, RGR, NDUFA9, GABRG3, AMBRA1, PF4V1, PMM2, TMEM134, TBC1D10B, PTBP3, IFNA6, CRYGC, LRRC41, CCNF, DDB1, LMO3, PSMD7, NRDE2, PQBP1, TBL1X, FZR1, ASPH, NEK9, ANKRD46,
DDX47, IGLV6-57, IHH, DCTN1, DTX2, TUBB, MIF, RPH3AL, TBX1, SH3BGRL3, IRF3, TLX1, NGRN, AFF2, SMARCC1, RNF40, CYB561D2, ZNF613, INSIG2, CAVIN2, AMIGO2, MRPL13, RFTN1, COPG2IT1, SCNN1D,
PRMT2IP, JAKMIP2, UNC5C, MAGOH2P, TMEM158, NPAT, PARP16, ELSPBP1, NKX6-1, MAGEC3, SNX6, NPTX2, HHIPL2, NDST2, NEFH, CLEC2B, VILL, KPNA3, PANK4, SARS2, AVL9, MBNL1, CHAD, PDIA2, VENTXP1,
CERS2, SKP1, GRAP2, TNFRSF1A, YEATS2, NUDCD3, SCAPER, CNOT1, ADM, OAZ1, RAD51AP1, TRD, TMEM156, ESRRB, ZNF484, TARBP1, CMAS, CD40LG, ERCC6L, SLC7A5, PDE3A, SPEF1, CTRB2, RHBDD3, SPTBN5,
SAP30, FBXO42, ZNF276, SGK1, SCFD1, LIMS2, FLT3LG, TMF1, MALT1, ATP12A, LOC100131825, ATP2C1, EFEMP2, IGH, SCGB2A1, MFN1, RNPEPL1, STX11, PSMC3, OLFML3, RPN1, FKRP, CLTB, CBLC, PHTF1

Set: NR4A2 knockdown 96h A375
